Organism: Homo sapiens
Source: KnockTF
Method: differential expression after knockdown or knockout of a transcription factor or cofactor; direction is not given

Most changed genes, in the source's order (500):
AGR3, CMPK2, IFI44, PARP12, HMCN1, MAT2A, IFI44L, SAMD9, PSMB8, IFIT3, CEACAM6, IFIT1, USP18, FGF13, VTCN1, CDCA7L, UBE2L6, IFI27, DDX19B, CDR2L, WBP2, STT3A, MAP7D1, AKR1C3, OAS2,
AGR2, DDX60, LAMP3, TRIM16, RLN2, MED15, ZBTB26, NMI, EID2B, BST2, STRN4, POLE, IFITM1, GZMM, ZCCHC13, CHRAC1, SERTAD3, PPRC1, DCAF12L1, CAV1, ASCL1, SCUBE2, CDH18, C6orf136, FAT1,
LOC389765, GBP3, PIAS3, GYS1, MUC1, UGDH, MX1, NEK2, CNOT3, VAV3, DDX11, POM121C, LSR, ERC2, ENO2, PPP1R13L, DGCR6L, EIF2AK1, CCDC78, PHYH, MMP9, XAF1, GRB14, SP110, LPAL2,
ZNF703, NCAPD2, PHF12, CA2, SPATA7, CCDC54, MBOAT1, MACC1, SLC16A2, RTP4, ULBP1, CENPQ, C1orf226, GRHL3, CRISP3, FN3K, MICB, TMEM225, AGAP9, NHSL3, RAB31, PRKAG3, CNOT12, HERC6, NR2F2,
TMEM201, TBC1D28, PHGDH, GRINA, SEMA4B, OAS1, KLF4, C4orf36, TERF1, TMEM39B, KLHL21, ITM2A, GCHFR, TRIM28, ZNF778, CRYBB3, SPEN, LINC01587, FOXM1, CDX4, SPTBN2, NUF2, SAC3D1, PDIK1L, DNM1,
SUPT6H, CEP55, NKAPP1, NKX6-2, RPN1, CRTC3, ADCY3, TACC3, TREM2, FASTKD4, TMCO1, BCDIN3D, CLSTN1, STMN3, NCEH1, PKIA, TMEM45A, ACTL9, SRSF6, KCTD9, MME, DHRS3, CTSF, TWSG1, KRT6A,
HECTD3, PRDX5, GBF1, PRCC, RFNG, MLLT11, UGT2B15, SHFL, TOM1, CCR3, IRF7, SLITRK6, PSPH, SPAG1, SAXO1, NUP43, PGR, RALGDS, PSENEN, SHISA2, PLPP4, ITGA3, KIF14, ASF1B, H2BW2,
LRFN5, LPCAT1, ELOVL2, ULK1, CIMAP1C, ZBTB2, DCAF17, TCF19, GCNA, FAM110A, MAZ, ISG15, GIMAP2, DAO, LYZL1, SLC6A18, CALM1, ELAPOR1, STPG3, ANKHD1, PREX1, ZNF689, LINC01549, JAG2, OAS3,
CHST10, ADRB2, SHPRH, OR10A4, RAD23A, FABP5, HCP5, NTN4, CDCA2, ZSWIM6, ACIN1, YPEL3, RBM12B, ATP6V0A4, ATP8B2, MAD1L1, CBX4, ZNF580, CERK, CYFIP2, NOTCH3, ARHGDIA, NEK10, CALCOCO1, RIGI,
FBRS, SYBU, TSPAN11, HAAO, FHL3, H4C5, EIF2S3, KCTD21, GDF2, ZFP36, RHCG, VWCE, KRABD2, KCTD13, CCDC137, NEIL3, RAVER1, TOMM40L, SSTR1, HLA-DQA1, FAM174B, CTSG, ZBED3, SIPA1L2, KCNK4,
TNFSF10, IGSF22, ZIC2, LOC100133315, CMTM2, NUPR1, CENPE, POLR3D, OLFM2, RAD9A, ITIH1, SYTL1, PRKCZ, ADRA2B, ABL1, SLC45A4, RBM10, TAB1, LRFN3, PSAT1, PHF13, CTSH, NCAPH, ESPL1, CYP4Z2P,
TGFBI, CHAF1B, USP54, MTTP, CYP4F11, APOL3, LGALS3BP, COL6A3, SLC9A6, ZMYND12, CRISPLD1, ZNFX1, TNNT1, BOK, PEA15, ZNF480, SOAT1, HOXD4, ADGRG1, H1-10, FHDC1, OR52D1, TTLL13, PI4KA, CIC,
IRF2, PLK1, PLCB4, C21orf91, FAM30A, ASTE1, LCN2, CRAMP1, USP35, SYNPO2, ADD3, KIF4A, RPL3L, KIF15, LCN1, SLC29A1, TMEM109, GDI1, NDC80, C22orf39, EDDM3B, MMP1, CA7, PPEF1, BAX,
SMAD7, TMEM214, TOX2, MEFV, NOXO1, LOC100130700, ICMT, GRIN3B, CDK5R2, PLEKHA7, KCNG4, CHN1, ABHD15, PPID, IQCE, SF3A2, ZDHHC12, ELFN1, NOP14, MAPKAPK2, MATCAP2, PRKG2, OLR1, LOC284648, AKT1S1,
SNORA71B, COX16, LRRC25, CARD6, TBX10, DVL3, CHI3L2, COL3A1, IGFBP2, OR8B8, TCF7L1, HHATL, SERHL2, PTOV1, RHOBTB3, MAN2B2, BYSL, FLNA, CHD3, EPDR1, NAT14, PLAGL2, PGCKA1, SGCE, DENND4B,
APBB1, TUBGCP3, UBE2K, GBP2, USP20, PLCXD3, MYH7, PNPLA4, DAD1, LGI3, KCNJ14, KIR2DL3, WFIKKN1, BAK1, TP53INP2, RPS6KA1, CORO7, WASF1, MSC, DNAH8, CPT1C, RAD18, FAM171A1, ODAD3, FZD6,
LDB1, DPY19L1P1, MKI67, C14orf132, CLPS, PHLPP1, ZBTB24, DMRTA1, MAP4K2, TIGD1, TACR3, ASNS, TRAPPC6A, MMP12, PRRT2, GP1BA, KCNK6, TBX4, CNTN2, C19orf73, RET, KLK11, HNRNPUL1, LRRIQ1, KCTD11,
IFTAP, DUS1L, GRHL1, PMM2, CHTF18, TPX2, RNF123, DHX37, ABLIM1, RNF169, CCDC86, TSPYL4, SLC4A11, KCNK5, TDRD7, ART1, RPL27A, SULF1, CALCR, PDZK1, EOMES, CHST8, H2BC21, TRAPPC6B, HERC2,
PRPF8, CDC42BPB, AQP3, MYH9, KRTAP4-9, TMEM151A, EGF, ZBTB44, HNRNPL, NFKBIZ, TXLNB, GSC2, STX5, S100A9, RWDD3, NOTUM, ESYT1, ELF3, CFL2, SLC5A10, FRK, LNPK, CCDC15, ADAM2, SPOUT1,
SNRNP40, CTF1, MS4A12, HSPA1L, FLII, ZSWIM5, BOLL, ALG10, TRIML2, TFPI2, SLC6A8, KIF16B, RHOBTB1, MAST3, KIF18A, PLEC, SLC9A2, FSCN2, RASSF3, HLA-C, SUMF2, MALAT1, HELZ, GPR137C, KIF20A

Perturbed factor: CDKN2A (DataSet_03_046)
